Gene list: Hsp90 Airway Goblet Metaplasia GSE116927 3
Species: Homo sapiens
Database: Enrichr library RNAseq Automatic GEO Signatures Human
Study: GSE116927
Set type: genes differentially expressed between conditions of a GEO RNA-seq study

Up-regulated or higher (250):
ABCA3, ACTA1, ADAT1, ADRB1, AHCY, ANKRD24, AP000295.9, APBB2, APLP1, APLP2, APMAP, APOLD1, ARL14, ARL4C, ARMC10, ASB16, ATG13, ATP6V1G2-DDX39B, B3GALNT1, B3GALT6, BBLN, BFAR, BRSK2, BSDC1, BSN,
C9orf78, CACNA1B, CAMLG, CBX7, CCL5, CCSAP, CDAN1, CDC42EP3, CDIPT, CDK19, CDKN1B, CERS2, CH507-9B2.1, CIRBP, CLDN23, CLEC2B, COL4A1, COLGALT2, COQ8A, CPT1A, CREBRF, CREG1, CRIPT, CSGALNACT2, CSRNP2,
CYB5D2, CYP2S1, CYP2U1, CYP4V2, DASS-161H22.6, DCAF16, DEDD2, DEGS1, DHRS11, DHRS3, DHX34, DNAJC1, DYRK2, EFNA5, EGR4, ENC1, ERLIN2, ERN1, EVC, EXOSC5, F8, FAM117B, FAM120AOS, FAM86C1P, FBN1,
FBXL20, FNBP1, FOXK1, FOXO3, FRAT1, FRS3, FTH1, FUS, FUT4, GARRE1, GATA6, GATAD1, GINM1, GLTPD2, GPR132, GPR137B, GPR27, GRAMD1A, GTF2A1, H3-3B, HABP4, HNRNPA1L3, HPCAL1, HTR7P1, IMPACT,
IMPDH2, INHBB, INPP5K, ITGB3, ITPR2, JMY, KCNC3, KIAA2013, KLF2, KLHL24, LIN52, LRRC58, LYRM1, MACO1, MAD2L2, MANEAL, MAP1LC3A, MAP3K10, MARCHF2, MIEF2, MIF4GD, MIGA1, MINPP1, MMGT1, MOSMO,
MPPE1, MRPS27, MTMR14, MTR, MTX3, MYC, MYCL, NAA30, NATD1, NDST2, NEBL, NECAB3, NEU1, NEU3, NPTXR, NR1D2, NR3C1, OSTM1, OTUD7A, OVOL2, PABPC1, PACS1, PAQR3, PARN, PARP12,
PBXIP1, PCDHAC1, PCMTD2, PCYOX1L, PELI2, PIGM, PIGS, PKD2, PLOD3, POLR1E, POMGNT1, PPM1F, PRDM1, PRKAB1, PRMT6, PTGR3, PTRH1, PTTG1IP, PURA, RBM14, RBMX2, RGCC, RNF180, RNF19B, RP11-745A24.3,
RP11-766F14.2, RSL1D1, SDAD1P1, SERINC1, SIX5, SLC16A8, SLC27A4, SLC2A11, SLC30A4, SLC35E1, SLC35E3, SLC39A6, SLC49A4, SLX1B, SOX9, SP4, SPRY1, SPSB3, ST6GALNAC2, STOML1, SVIP, TAF10, TANGO2, TAPT1, TCEA2,
THAP6, TLCD1, TLCD5, TLN2, TMED4, TMEM184C, TMEM209, TMEM38B, TMEM50A, TMOD2, TMX4, TNFSF18, TNKS, TOM1, TOMM20, TRIM62, TSNARE1, TTL, TXNDC16, TYSND1, UBALD2, UBL3, USP20, VMAC, WASF3,
WWC3, YOD1, YPEL1, YPEL2, YTHDC1, ZBTB24, ZBTB25, ZDHHC14, ZFTRAF1, ZFYVE27, ZMYND15, ZNF142, ZNF160, ZNF277, ZNF346, ZNF490, ZNF496, ZNF517, ZNF581, ZNF611, ZNF74, ZNF746, ZNFX1, ZSWIM6, ZXDA

Down-regulated or lower (250):
AAAS, ABCA12, AC005154.7, ACAT2, AGPAT4, AKR1A1, AKR1C1, AKR1C2, AKR1C3, ALDH1A1, ALG14, ANGPT1, ANKRD10, ANKRD35, ANXA9, ARHGAP11B, ARHGDIB, ASPM, BUB1B, C1orf21, C1QTNF9B, CAB39L, CALR, CAPN8, CCNA2,
CCNE2, CDC45, CDC6, CDCA4P4, CDH26, CELF2, CHCHD1, CHD1L, CHD2, CHKB, CIMIP2B, CKMT1A, CKMT1B, CKS1B, CLEC7A, CMAS, CNIH3, COL21A1, COPB2, COPS6, CRACR2B, CSTF2, CXCL17, CYP2C18, CYP4A11,
CYP4Z2P, DBI, DDX39A, DENND2D, DEPDC1B, DGLUCY, DPYD, DTL, ECT2, EGFL6, EIF2B5, EMP3, ENTPD8, EPHA4, ERVFRD-1, EXO1, FAM111B, FDPS, FKBP11, FNTB, FOXM1, FREM2, GADD45GIP1, GATB, GBE1,
GBP6, GINS2, GJB5, GMPR, GPD1, GPR85, GSDMC, GSS, GSTO1, H1-1, H1-3, H1-4, H1-5, H2AC12, H2AC13, H2AC14, H2AC15, H2AC16, H2AC21, H2AC4, H2BC11, H2BC12, H2BC13, H2BC14, H2BC17,
H2BC3, H3C10, H3C12, H3C13, H3C2, H3C3, H3C7, H3C8, H4C1, H4C13, HGD, HMGCR, HMGCS1, HNRNPA2B1, HSD17B7, HSP90B1, HSPA5, HYPK, IQGAP3, ISOC2, ITGA8, KCTD14, KIF20A, LAMB1, LANCL2,
LEO1, MAOA, MCM10, MKI67, MKKS, MMAB, MPDU1, MRLN, MROH9, MRPL12, MRPL48, MRPL54, MRPS28, MRPS7, MRS2, MTMR11, MTX1, MYBL2, MYL6B, NAP1L4, NBEAL1, NDC80, NDUFB3, NDUFS3, NEURL3,
NME1, NME1-NME2, NOS2, NSDHL, NTF4, NUBP1, NUP85, NUPR1, ORC1, OSBPL3, PAPSS1, PBK, PCDHGB8P, PCLAF, PDCD4, PDSS1, PHETA2, PHKG1, PHPT1, PIR, PLK1, PLPP2, PNPLA3, POLQ, POU2AF1,
PPIL1, PRC1, PRDX5, PSMB6, PTRHD1, PTTG1, PYCR1, RAB26, RAD51, RASSF1, RASSF4, RBM28, RNF183, ROMO1, RP11-315D16.2, RP11-445J14.1, RPS20P1, RPSAP6, S100A11, S100A4, S100A6, SALL4P7, SAT2, SCD, SELENBP1,
SEMA3A, SERPINF2, SLC10A5, SLC13A2, SLC17A5, SLC18B1, SLC28A3, SLC2A12, SLC37A2, SLC51A, SLC5A9, SLC7A6, SLC7A9, SLCO4C1, SLTM, SMIM22, SNRPA1, SPAG5, SRSF10, SRSF2, SRSF4, STARD13, STYK1, SYNE4, TARS1,
TAS2R20, TBC1D8B, TCERG1, TFRC, THUMPD2, TIMM17A, TK1, TMEM205, TNFRSF10D, TP53AIP1, TSNAXIP1, TSPAN1, TTYH1, TYMS, UAP1, UBE2L3, UHRF1, UQCC1, VAMP8, VLDLR, XPOT, ZNF511, ZNF648, ZSCAN12P1, ZSCAN5A
